Macitentan_SW 1088
Homo sapiens, Harmonizome dataset Tahoe Therapeutics Tahoe 100M Perturbation Atlas

Macitentan perturbation in SW 1088 cell line (Tahoe Therapeutics)

Set type: drug perturbation
Association: gene-drug perturbation associations by differential expression of gene following drug perturbation
Measurement: gene expression by RNA-seq

Increased expression (100):
SPARC AKAP12 CD44 TENT5A ATP13A3 RNF145 MT1X NAMPT TRIO CXCL8 YTHDC1 MAP1B NDRG1 ELL2 GLIS3 RABGEF1 ABCA1 AP3B1 SP100 HYCC1 COL3A1 SF3B1 COL6A3 NUP58 HNRNPDL
COG5 SEC22A TBC1D23 RBM39 FOSL1 CSNK1A1 UBA6 YWHAE DST MYH9 HDAC9 VEGFA TENT2 NFKBIZ IGFBP7 AAK1 ANKRD11 SETD5 U2SURP APP UGCG DAB2 RSRP1 SEC61A1 P4HA1
TNPO3 DNAJB9 DLG1 SYNJ2 TFPI KMT2E ERO1A CCNL1 GARS1 EIF4G2 AP1G1 WWOX MMAB TMEM158 NPM1 IGF2R GNAI3 KDM3A MYL12A RBPJ CDH11 USP3 ABI3BP KIAA1217 MBNL2
SLC38A2 ARRDC3 TMEM59 TM9SF2 CXCL3 NF1 MAML2 RASA3 LUC7L3 CSNK1D RSRC1 PCM1 LOXL2 COL1A1 SRGAP1 FAM120A MAP4 FOXJ3 ADAMTS6 RAB31 MBD5 SFXN1 DHRSX ALCAM TNIP1

Decreased expression (100):
- GAPDH (glyceraldehyde-3-phosphate dehydrogenase)
- LOX (lysyl oxidase)
- FN1 (fibronectin 1)
- IGFBP3 (insulin like growth factor binding protein 3)
- AHNAK (AHNAK nucleoprotein)
- UBC (ubiquitin C)
- HDLBP (high density lipoprotein binding protein)
- F3 (coagulation factor III, tissue factor)
- TGFBI (transforming growth factor beta induced)
- ENO1 (enolase 1)
- SOD2 (superoxide dismutase 2)
- CANX (calnexin)
- ATXN1 (ataxin 1)
- ERC2 (ELKS/RAB6-interacting/CAST family member 2)
- TPM4 (tropomyosin 4)
- QKI (QKI, KH domain containing RNA binding)
- TMSB10 (thymosin beta 10)
- ERRFI1 (ERBB receptor feedback inhibitor 1)
- TIMP3 (TIMP metallopeptidase inhibitor 3)
- ZC3HAV1 (zinc finger CCCH-type containing, antiviral 1)
- VCL (vinculin)
- PALM2AKAP2 (PALM2 and AKAP2 fusion)
- P4HA2 (prolyl 4-hydroxylase subunit alpha 2)
- PDLIM5 (PDZ and LIM domain 5)
- ITGA5 (integrin subunit alpha 5)
- ITGA3 (integrin subunit alpha 3)
- AGAP1 (ArfGAP with GTPase domain, ankyrin repeat and PH domain 1)
- COL5A1 (collagen type V alpha 1 chain)
- HSP90B1 (heat shock protein 90 beta family member 1)
- ANKHD1 (ankyrin repeat and KH domain containing 1)
- ASPH (aspartate beta-hydroxylase)
- EXOC4 (exocyst complex component 4)
- RERE (arginine-glutamic acid dipeptide repeats)
- ARID5B (AT-rich interaction domain 5B)
- SPAG9 (sperm associated antigen 9)
- PRELID2 (PRELI domain containing 2)
- ZNF395 (zinc finger protein 395)
- TAS2R14 (taste 2 receptor member 14)
- PRSS23 (serine protease 23)
- SERPINE2 (serpin family E member 2)
- ITGA2 (integrin subunit alpha 2)
- SMYD3 (SET and MYND domain containing 3)
- CHD9 (chromodomain helicase DNA binding protein 9)
- LRRFIP1 (LRR binding FLII interacting protein 1)
- SRRM2 (serine/arginine repetitive matrix 2)
- MAP4K4 (mitogen-activated protein kinase kinase kinase kinase 4)
- CCDC88A (coiled-coil and HOOK domain protein 88A)
- ZSWIM6 (zinc finger SWIM-type containing 6)
- FBXL7 (F-box and leucine rich repeat protein 7)
- FNDC3B (fibronectin type III domain containing 3B)
- COL6A1 (collagen type VI alpha 1 chain)
- IMMP2L (inner mitochondrial membrane peptidase subunit 2)
- NRP1 (neuropilin 1)
- UBN2 (ubinuclein 2)
- RAD51B (RAD51 paralog B)
- INTS6 (integrator complex subunit 6)
- ANXA5 (annexin A5)
- LOC112694756 (uncharaterized LOC112694756)
- CENPF (centromere protein F)
- S100A10 (S100 calcium binding protein A10)
- ZNF207 (zinc finger protein 207)
- SSBP2 (single stranded DNA binding protein 2)
- PTTG1IP (PTTG1 interacting protein)
- COL4A2 (collagen type IV alpha 2 chain)
- TPT1 (tumor protein, translationally-controlled 1)
- MEF2A (myocyte enhancer factor 2A)
- GNB1 (G protein subunit beta 1)
- CDK19 (cyclin dependent kinase 19)
- ITPR1 (inositol 1,4,5-trisphosphate receptor type 1)
- DNAH11 (dynein axonemal heavy chain 11)
- RAB10 (RAB10, member RAS oncogene family)
- UBE2H (ubiquitin conjugating enzyme E2 H)
- EEF2 (eukaryotic translation elongation factor 2)
- MYO10 (myosin X)
- GBE1 (1,4-alpha-glucan branching enzyme 1)
- SEC24D (SEC24 homolog D, COPII component)
- PTMA (prothymosin alpha)
- VIM (vimentin)
- PTPN12 (protein tyrosine phosphatase non-receptor type 12)
- NFE2L2 (NFE2 like bZIP transcription factor 2)
- ZFAND3 (zinc finger AN1-type containing 3)
- HSP90AB1 (heat shock protein 90 alpha family class B member 1)
- HS2ST1 (heparan sulfate 2-O-sulfotransferase 1)
- POTEF (POTE ankyrin domain family member F)
- SEMA5A (semaphorin 5A)
- P4HB (prolyl 4-hydroxylase subunit beta)
- SPDYA (speedy/RINGO cell cycle regulator family member A)
- ACTG1 (actin gamma 1)
- WSB1 (WD repeat and SOCS box containing 1)
- IFIT2 (interferon induced protein with tetratricopeptide repeats 2)
- STC1 (stanniocalcin 1)
- MTPN (myotrophin)
- PAFAH1B1 (platelet activating factor acetylhydrolase 1b regulatory subunit 1)
- MORF4L2 (mortality factor 4 like 2)
- PGK1 (phosphoglycerate kinase 1)
- KANSL1 (KAT8 regulatory NSL complex subunit 1)
- PTGS2 (prostaglandin-endoperoxide synthase 2)
- PMM2 (phosphomannomutase 2)
- RORA (RAR related orphan receptor A)
- PALLD (palladin, cytoskeletal associated protein)
